Organism: Homo sapiens
Source: Enrichr library LINCS L1000 Chem Pert
Set type: genes differentially expressed after treatment with a drug or compound
Resource: https://clue.io/

Up-regulated or higher (43):
- TCP10L3 (t-complex 10 like 3 (pseudogene))
- ARHGAP33 (Rho GTPase activating protein 33)
- ZRSR2 (zinc finger CCCH-type, RNA binding motif and serine/arginine rich 2)
- PLSCR2 (phospholipid scramblase 2)
- TCF12 (transcription factor 12)
- ARID4B (AT-rich interaction domain 4B)
- TFEB (transcription factor EB)
- GOLGA2 (golgin A2)
- MTMR7 (myotubularin related protein 7)
- UMPS (uridine monophosphate synthetase)
- ZP2 (zona pellucida glycoprotein 2)
- BTF3P11 (basic transcription factor 3 pseudogene 11)
- SLC29A1 (solute carrier family 29 member 1 (Augustine blood group))
- ARHGAP35 (Rho GTPase activating protein 35)
- ZNRF4 (zinc and ring finger 4)
- ZNHIT1 (zinc finger HIT-type containing 1)
- HUS1 (HUS1 checkpoint clamp component)
- ITGBL1 (integrin subunit beta like 1)
- CYP2A7P1 (cytochrome P450 family 2 subfamily A member 7 pseudogene 1)
- BAIAP2 (BAR/IMD domain containing adaptor protein 2)
- EN1 (engrailed homeobox 1)
- OLFML2B (olfactomedin like 2B)
- ZNF839 (zinc finger protein 839)
- NRP1 (neuropilin 1)
- DNM1L (dynamin 1L)
- ZNF93 (zinc finger protein 93)
- HTR5A (5-hydroxytryptamine receptor 5A)
- BLTP2 (bridge-like lipid transfer protein family member 2)
- CDC14A (cell division cycle 14A)
- ZNF329 (zinc finger protein 329)
- EDEM1 (ER degradation enhancing alpha-mannosidase like protein 1)
- KCNMA1 (potassium calcium-activated channel subfamily M alpha 1)
- PTMA (prothymosin alpha)
- DOCK9 (dedicator of cytokinesis 9)
- PPP1R17 (protein phosphatase 1 regulatory subunit 17)
- ZNF84 (zinc finger protein 84)
- GNAT1 (G protein subunit alpha transducin 1)
- CEP164 (centrosomal protein 164)
- AAGAB (alpha and gamma adaptin binding protein)
- FKBP1A (FKBP prolyl isomerase 1A)
- ITCH (itchy E3 ubiquitin protein ligase)
- DDX31 (DEAD-box helicase 31)
- PTK2B (protein tyrosine kinase 2 beta)

Down-regulated or lower (84):
- ABHD2 (abhydrolase domain containing 2, acylglycerol lipase)
- ABHD5 (abhydrolase domain containing 5, lysophosphatidic acid acyltransferase)
- ACRV1 (acrosomal vesicle protein 1)
- ADAM5 (ADAM metallopeptidase domain 5 (pseudogene))
- ADCY2 (adenylate cyclase 2)
- ADGRB3 (adhesion G protein-coupled receptor B3)
- AKT1 (AKT serine/threonine kinase 1)
- ALDOA (aldolase, fructose-bisphosphate A)
- ALOX5AP (arachidonate 5-lipoxygenase activating protein)
- ANKRD12 (ankyrin repeat domain 12)
- APMAP (adipocyte plasma membrane associated protein)
- APOC4 (apolipoprotein C4)
- ARMH3 (armadillo like helical domain containing 3)
- ARPP19 (cAMP regulated phosphoprotein 19)
- ARRB2 (arrestin beta 2)
- ASCL1 (achaete-scute family bHLH transcription factor 1)
- ATP6V1D (ATPase H+ transporting V1 subunit D)
- B3GALT1 (beta-1,3-galactosyltransferase 1)
- BTC (betacellulin)
- BTF3 (basic transcription factor 3)
- C6orf62 (chromosome 6 open reading frame 62)
- CA12 (carbonic anhydrase 12)
- CACNA1A (calcium voltage-gated channel subunit alpha1 A)
- CALM1 (calmodulin 1)
- CAPN3 (calpain 3)
- CASKIN2 (CASK interacting protein 2)
- CASP2 (caspase 2)
- CCL19 (C-C motif chemokine ligand 19)
- CCT8L2 (chaperonin containing TCP1 subunit 8 like 2)
- CCZ1 (CCZ1 vacuolar protein trafficking and biogenesis associated)
- CD81 (CD81 molecule)
- CD84 (CD84 molecule)
- CDC14B (cell division cycle 14B)
- CDK2 (cyclin dependent kinase 2)
- CDKN2D (cyclin dependent kinase inhibitor 2D)
- CFLAR (CASP8 and FADD like apoptosis regulator)
- CHD3 (chromodomain helicase DNA binding protein 3)
- CHI3L1 (chitinase 3 like 1)
- CLN3 (CLN3 lysosomal/endosomal transmembrane protein, battenin)
- CORO1A (coronin 1A)
- DAXX (death domain associated protein)
- DDR2 (discoidin domain receptor tyrosine kinase 2)
- DEGS1 (delta 4-desaturase, sphingolipid 1)
- DRD1 (dopamine receptor D1)
- DSG2 (desmoglein 2)
- DSP (desmoplakin)
- DUSP3 (dual specificity phosphatase 3)
- EFHD1 (EF-hand domain family member D1)
- ELK4 (ETS transcription factor ELK4)
- EMX1 (empty spiracles homeobox 1)
- ENPP1 (ectonucleotide pyrophosphatase/phosphodiesterase 1)
- EPB41L1 (erythrocyte membrane protein band 4.1 like 1)
- ESS2 (ess-2 spliceosome associated protein)
- FGFR3 (fibroblast growth factor receptor 3)
- FLJ42627 (uncharacterized LOC645644)
- GABRA4 (gamma-aminobutyric acid type A receptor subunit alpha4)
- GBE1 (1,4-alpha-glucan branching enzyme 1)
- GINS2 (GINS complex subunit 2)
- GM2A (ganglioside GM2 activator)
- GP2 (glycoprotein 2)
- GUCY1A2 (guanylate cyclase 1 soluble subunit alpha 2)
- HCG4 (HLA complex group 4)
- HLA-DRA (major histocompatibility complex, class II, DR alpha)
- HROB (homologous recombination factor with OB-fold)
- KIFBP (kinesin family binding protein)
- LBR (lamin B receptor)
- MAP2K5 (mitogen-activated protein kinase kinase 5)
- NALF2 (NALCN channel auxiliary factor 2)
- NPC1 (NPC intracellular cholesterol transporter 1)
- OXCT1 (3-oxoacid CoA-transferase 1)
- PGM1 (phosphoglucomutase 1)
- POP4 (POP4 ribonuclease P/MRP subunit)
- PRKACA (protein kinase cAMP-activated catalytic subunit alpha)
- RAB27A (RAB27A, member RAS oncogene family)
- SATB1 (SATB homeobox 1)
- SMNDC1 (survival motor neuron domain containing 1)
- SOCS2 (suppressor of cytokine signaling 2)
- STAMBP (STAM binding protein)
- STAT5B (signal transducer and activator of transcription 5B)
- TMCO1 (transmembrane and coiled-coil domains 1)
- TMEM230 (transmembrane protein 230)
- TOR1A (torsin family 1 member A)
- ZDHHC6 (zDHHC palmitoyltransferase 6)
- ZNF586 (zinc finger protein 586)

Set: CPC014 A549 24H-k784-3188-10.0
